# LJP006 LNCAP 3H-BMS-387032-10

Organism: Homo sapiens
Source: Enrichr library LINCS L1000 Chem Pert
Set type: genes differentially expressed after treatment with a drug or compound
Resource: https://clue.io/

Up-regulated or higher (56):
HAPLN1 AQP9 FEZ2 VIM MUC1 PSMB9 MMP12 TMEM158 TUSC3 LYN CRLF1 HIBCH COCH RCN1 SLC12A2 MMP9 BCAT1 EIF2S3 IFI6 STAR GPM6A CYBB MCUB PLBD1 SULT1C2
LTBP1 STEAP1 P4HA1 CD59 ME2 CHI3L1 GALNT7 DNAJC12 G0S2 KCNMA1 GNB5 PRKAR2B LAPTM5 SERPINE2 MAMLD1 MMP7 ALCAM WFDC2 MAGEA3 GLG1 CFB PPFIBP1 TGFB1I1 DNM1L LTA4H
SPP1 CD9 CPM LGALS3 ANXA4 PAPSS1

Down-regulated or lower (105):
ACKR3, ADO, AKAP12, APEX1, APOLD1, AREG, ASS1, AURKA, BAG5, BTG1, CCNE2, CD24, CDC25A, CDCA4, CDK5R1, CDKN1B, CEBPA, CEBPB, CELF2, CITED2, CLDN4, CXCL14, DCN, DDIT4, DNAJB1,
DUSP3, EFNA1, EGFR, EGR2, EIF5, ESRP1, ETS2, FOXJ3, GADD45A, GAL, GATA2, GDF15, GPRC5A, GSPT2, GTF2B, H2AC25, HERPUD1, HES1, HILPDA, HOPX, ID1, IER2, IER5, IFI16, IGFBP6,
IGHM, IMP3, ISG20, ISG20L2, JUN, KHDC4, KLF10, KLF4, KLF9, LMO2, MAFB, MAPK6, MAT2A, MCL1, MED17, MFAP5, MIR22HG, MYC, NEDD9, NET1, NFIL3, NFKBIA, NGDN, NRIP1, NUP62,
OXA1L, PLPP3, PMAIP1, PROM1, PTGER4, RAE1, RHOBTB3, RND3, RRS1, SASH1, SERTAD2, SLA, SLC19A2, SLC31A2, SMAD3, SNAI2, SNX11, SPRR1B, TBP, TBX3, TFAP2C, TIPARP, TRIB3, TSC22D3, TUBA4A,
TUFT1, USP1, WEE1, ZFP36L2, ZNF12
